Gene set: ACTB
Species: Homo sapiens
Database: Harmonizome dataset CM4AI KOLF21J CRISPRi Gene Perturbation Atlas
Description: actin, beta. This gene encodes one of six different actin proteins. Actins are highly conserved proteins that are involved in cell motility, structure, and integrity. This actin is a major constituent of the contractile apparatus and one of the two nonmuscle cytoskeletal actins. [provided by RefSeq, Jul 2008] (NCBI Entrez Gene Database, 60)
Set type: gene perturbation
Association: gene-gene perturbation associations by differential expression of gene A following perturbation of gene B
Measurement: gene expression by RNA-seq

Increased expression (277):
FER1L6, CXorf65, GJB4, AADACL3, BMP8B, C6orf58, XCL1, ASB12, MFAP4, FLI1, PECAM1, SLC39A5, CYP4A11, OR10A3, LIMA1, OR5P3, FAM187B, CD93, ACTG1, PPBP, CYP2E1, HCRTR1, CRB1, PON1, SOX18,
CASP5, TRPV6, PTGER2, ACY3, MYL9, ITIH6, NMUR1, GAD1, NWD2, PMCH, PRSS21, DSPP, CD3D, R3HDML, RPEL1, ZAP70, MRC1, NLRP10, OR1L6, SHISA7, UBA7, APOBR, FABP12, OCSTAMP, SPINK13,
MUC20, B3GNT6, SULT6B1, TSSK1B, GPR6, SPMIP9, YIPF7, MCHR2, TRPC7, MGAT4D, TCERG1L, FMOD, APOBEC3D, TFF2, TMEM40, IMPG2, SAMD9L, UNC93A, PCDHGA9, OTOS, ZC3H11C, TEX53, LITAFD, FAM240C, CPNE8-AS1,
C1orf232, INSYN1, RHEX, H3C15, CCN3, RFLNB, ZNF705D, PRDM7, GZMM, HPR, VIM, LOC124900192, IRF5, SYNJ2, SECTM1, ACOT4, OR2A1, FAM3D, GUCA1C, SLC45A2, MIP, RNF113B, CNTN3, HNF1B, ASIC3,
FGFBP1, FAM131C, FMR1NB, MTMR11, SAA4, RGS21, PPME1, EXOC3L1, WEE2, KLHL1, MORC1, SLC22A24, TGFB1I1, KLK15, KRT15, SERPIND1, AGR2, EGR2, CSF3R, CARD9, LY96, PFN4, FADS6, FGB, SLITRK1,
CHRM4, NPAS4, APOH, TFAP2D, RGS11, ERICH4, ACTC1, APLNR, BTNL2, QNG1, KLF7, CH25H, RAD51AP2, ACO1, ARHGAP20, SULT2A1, TMEM132E, NACA2, SPATA4, MAB21L2, DRD2, TREX2, GPBAR1, ITGB3, AMPD1,
RP1, CLEC18A, WNT6, MGP, GPRC5A, MSMP, PSG8, SOSTDC1, OR51I1, RAB7B, FOXS1, GCNT3, TAGLN, RIIAD1, GOLGA8M, HES5, GOLGA8K, SLC17A2, TGM5, TG, MORN5, KIAA0825, ADM5, LAMP5, CETP,
LYZL2, RBM24, SDHA, TMPRSS15, NELL1, B4GALNT1, ZNF311, LPP, SRGAP3, SLC5A2, FMO3, ADCK1, TSPAN2, VCL, CNN1, NFKBIZ, KHDC1, TMEM61, DUSP2, DYSF, GNA14, CNN2, ZNF628, MYL12A, JCHAIN,
TAP2, YEATS4, PTK6, WRN, MAP6D1, CPS1, HCFC2, SLC35F3, EIPR1, VIL1, MKLN1, PFN1, MED26, BTLA, IL40, ZNF462, NOMO3, ANXA3, C1QTNF12, FRG1, SIGIRR, GALM, HBS1L, TLL2, CAPN13,
PGM3, ODAD4, MYL6, MAPK13, TLE1, EML6, GCNT4, FAM43A, YY2, ACTG2, FAU, MRPL19, HOMER2, CDADC1, MDFIC, SIRT5, ARID1A, EPSTI1, SP8, TSLIG3C, FNTA, SUCO, ZBTB20, ITGB8, TOR1B,
PDZD7, PLEKHO1, DAPK3, GALNT11, MCRS1, CLPB, RBM38, ABHD18, KLHL22, CRYBB1, AKAP13, TNFRSF10A, STAT5B, FAM162B, RAB19, TSC1, PELI1, BACE1, TANC2, CYP20A1, AQP5, CCDC6, CKAP5, DNM2, RPS15A,
KCNE3, DEAF1

Decreased expression (136):
- ZBTB42 (zinc finger and BTB domain containing 42)
- RAB11A (RAB11A, member RAS oncogene family)
- HNRNPA1L2 (heterogeneous nuclear ribonucleoprotein A1 like 2)
- TNNI3K (TNNI3 interacting kinase)
- TARS2 (threonyl-tRNA synthetase 2, mitochondrial)
- NPNT (nephronectin)
- CRHR2 (corticotropin releasing hormone receptor 2)
- P2RY11 (purinergic receptor P2Y11)
- OGDH (oxoglutarate dehydrogenase)
- SFRP5 (secreted frizzled related protein 5)
- LRRC32 (leucine rich repeat containing 32)
- TNFRSF10C (TNF receptor superfamily member 10c)
- PACRG (parkin coregulated)
- TNFSF13B (TNF superfamily member 13b)
- WIF1 (Wnt inhibitory factor 1)
- STT3A (STT3 oligosaccharyltransferase complex catalytic subunit A)
- ACTB (actin beta)
- ALDH1A3 (aldehyde dehydrogenase 1 family member A3)
- HCN3 (hyperpolarization activated cyclic nucleotide gated potassium channel 3)
- PEDS1 (plasmanylethanolamine desaturase 1)
- PPFIA3 (PPFI scaffold protein A3)
- GMNN (geminin DNA replication inhibitor)
- RPN1 (ribophorin I)
- OTUB2 (OTU deubiquitinase, ubiquitin aldehyde binding 2)
- ACOT8 (acyl-CoA thioesterase 8)
- WLS (Wnt ligand secretion mediator)
- PTGER4 (prostaglandin E receptor 4)
- SERF1A (small EDRK-rich factor 1A)
- PTGS2 (prostaglandin-endoperoxide synthase 2)
- TMC2 (transmembrane channel like 2)
- SPN (sialophorin)
- CD96 (CD96 molecule)
- SLC22A9 (solute carrier family 22 member 9)
- C5 (complement C5)
- HIGD1C (HIG1 hypoxia inducible domain family member 1C)
- ASMT (acetylserotonin O-methyltransferase)
- HES3 (hes family bHLH transcription factor 3)
- CD160 (CD160 molecule)
- PARP10 (poly(ADP-ribose) polymerase family member 10)
- NCF1 (neutrophil cytosolic factor 1)
- AMER2 (APC membrane recruitment protein 2)
- KCNE1 (potassium voltage-gated channel subfamily E regulatory subunit 1)
- TTLL9 (tubulin tyrosine ligase like 9)
- PDZD9 (PDZ domain containing 9)
- B3GNT8 (UDP-GlcNAc:betaGal beta-1,3-N-acetylglucosaminyltransferase 8)
- PRDM12 (PR/SET domain 12)
- GC (GC vitamin D binding protein)
- FSHR (follicle stimulating hormone receptor)
- DPP7 (dipeptidyl peptidase 7)
- PIERCE2 (piercer of microtubule wall 2)
- FAM53B (family with sequence similarity 53 member B)
- PRRT1B (proline rich transmembrane protein 1B)
- SLC30A10 (solute carrier family 30 member 10)
- MAP3K4-AS1 (MAP3K4 antisense RNA 1)
- ANKRD7 (ankyrin repeat domain 7)
- HAL (histidine ammonia-lyase)
- TRPA1 (transient receptor potential cation channel subfamily A member 1)
- CLEC18B (C-type lectin domain family 18 member B)
- EPOP (elongin BC and polycomb repressive complex 2 associated protein)
- AGBL4 (AGBL carboxypeptidase 4)
- SYTL4 (synaptotagmin like 4)
- SLCO2B1 (solute carrier organic anion transporter family member 2B1)
- VHL (von Hippel-Lindau tumor suppressor)
- NAPB (NSF attachment protein beta)
- AUTS2 (activator of transcription and developmental regulator AUTS2)
- TMEM150B (transmembrane protein 150B)
- CCDC13 (coiled-coil domain containing 13)
- NLRP7 (NLR family pyrin domain containing 7)
- SIRT6 (sirtuin 6)
- ITGAV (integrin subunit alpha V)
- HS6ST1 (heparan sulfate 6-O-sulfotransferase 1)
- MAF1 (MAF1 negative regulator of RNA polymerase III)
- TIPARP (TCDD inducible poly(ADP-ribose) polymerase)
- ZNF74 (zinc finger protein 74)
- EPHB6 (EPH receptor B6)
- ADAMTS4 (ADAM metallopeptidase with thrombospondin type 1 motif 4)
- APP-DT (APP divergent transcript)
- E2F7 (E2F transcription factor 7)
- PLCG2 (phospholipase C gamma 2)
- CDH7 (cadherin 7)
- VPS25 (vacuolar protein sorting 25 homolog)
- KMT5B (lysine methyltransferase 5B)
- SEMA4B (semaphorin 4B)
- CDV3 (CDV3 homolog)
- PODXL (podocalyxin like)
- KDM4B (lysine demethylase 4B)
- HIC2 (HIC ZBTB transcriptional repressor 2)
- SF3B4 (splicing factor 3b subunit 4)
- MVB12B (multivesicular body subunit 12B)
- QSOX2 (quiescin sulfhydryl oxidase 2)
- GAS1 (growth arrest specific 1)
- ARID4A (AT-rich interaction domain 4A)
- NDUFC1 (NADH:ubiquinone oxidoreductase subunit C1)
- MICOS10 (mitochondrial contact site and cristae organizing system subunit 10)
- NARS1 (asparaginyl-tRNA synthetase 1)
- ZNF723 (zinc finger protein 723)
- BLTP1 (bridge-like lipid transfer protein family member 1)
- KMT5C (lysine methyltransferase 5C)
- STYK1 (STY kinase 1)
- USP51 (ubiquitin specific peptidase 51)
- ATP6V0B (ATPase H+ transporting V0 subunit b)
- MYT1L (myelin transcription factor 1 like)
- B9D2 (B9 domain containing 2)
- BAIAP3 (BAI1 associated protein 3)
- ZNF138 (zinc finger protein 138)
- SIM1 (SIM bHLH transcription factor 1)
- CAPN3 (calpain 3)
- NAP1L2 (nucleosome assembly protein 1 like 2)
- CCT8 (chaperonin containing TCP1 subunit 8)
- C12orf57 (chromosome 12 open reading frame 57)
- CAMKV (CaM kinase like vesicle associated)
- ANKS6 (ankyrin repeat and sterile alpha motif domain containing 6)
- PABPC4L (poly(A) binding protein cytoplasmic 4 like)
- IFNGR2 (interferon gamma receptor 2)
- ECRG4 (ECRG4 augurin precursor)
- SLC1A5 (solute carrier family 1 member 5)
- DNAJC2 (DnaJ heat shock protein family (Hsp40) member C2)
- TCAF1 (TRPM8 channel associated factor 1)
- C11orf96 (chromosome 11 open reading frame 96)
- ZMYND8 (zinc finger MYND-type containing 8)
- SLC25A13 (solute carrier family 25 member 13)
- MCFD2 (multiple coagulation factor deficiency 2, ER cargo receptor complex subunit)
- CCNT2 (cyclin T2)
- WTAP (WT1 associated protein)
- SPATA45 (spermatogenesis associated 45)
- RHOQ (ras homolog family member Q)
- GPRASP2 (G protein-coupled receptor associated sorting protein 2)
- RANBP1 (RAN binding protein 1)
- CXXC5 (CXXC finger protein 5)
- ERCC3 (ERCC excision repair 3, TFIIH core complex helicase subunit)
- PITPNB (phosphatidylinositol transfer protein beta)
- CDC42EP5 (CDC42 effector protein 5)
- SLC25A28 (solute carrier family 25 member 28)
- MINPP1 (multiple inositol-polyphosphate phosphatase 1)
- PKD2 (polycystin 2, transient receptor potential cation channel)
- CENPQ (centromere protein Q)
